# SLC15A4

Organism: Homo sapiens
Source: Harmonizome dataset LINCS L1000 CMAP CRISPR Knockout Consensus Signatures
Set type: gene perturbation
Association: gene-gene associations by differential expression of gene A following perturbation of gene B
Measurement: gene expression by L1000 assay

solute carrier family 15 (oligopeptide transporter), member 4.  (NCBI Entrez Gene Database, 121260)

Increased expression (250):
SELENOP, TGFBR2, DLK1, SFRP1, PEG3, TGFBR3, TLCD3A, RNASE1, HOPX, MAPK13, GPC3, ADI1, SCNN1A, PBX1, PRDX2, ZW10, SPINK1, DHRS2, SFRP4, TMT1A, PTCH1, MGP, LMO3, MPZL2, ARID4A,
ABLIM1, SRSF1, MEX3D, FABP4, MYH11, NFATC3, PHACTR2, KIF20A, EML4, PDGFD, LCP1, KRT7, PTPRN2, AGR2, ID1, DKK2, CDH11, OGN, PCNA, CPE, CHGB, FBN1, COLEC12, HYOU1, FBLN5,
SLPI, NPTX2, PEG10, ACTB, LGR4, CNN3, KAZN, MALL, PLAGL1, ELN, MAP7, GAL, DPYSL3, NHERF1, MMP2, CILP, SDC2, ANOS1, GSTT1, OBSL1, ALB, PTGIS, THBS4, ADORA2B, AKR1B10,
GUSBP3, CSRP3, ASAP3, ZNF573, APLP2, DAPK1, IGFBP5, CORO2A, MFAP5, LMNB2, PRKDC, TBL1X, PXDN, DNAJA3, PLTP, AHCYL1, RBMS1, ANXA6, UBE2G2, SLC34A2, RBM3, DIXDC1, C3, CDS1, KRT23,
SMC1A, GCG, RPIA, DHCR24, TAGLN, TFF3, MUC16, CDC42EP4, VPS72, PMM2, SOX9, IMPA2, PGBD5, PCYOX1, PDZD2, MYO5C, MSANTD2, ADAM28, EPCAM, NPIPB3, ZNF264, ERC1, ZNF665, NFASC, ELP1,
CADM1, INSM1, GABRP, SEL1L3, BLTP2, MGLL, TYMS, PAX6, IRAK1, SRSF6, SLC24A3, PLK1, XIC, PLCXD1, MTMR11, HHEX, PBX3, ISLR, AURKB, FSTL1, MTUS1, HNRNPAB, MPC2, TPCN1, SPINK5,
SPON1, ZNF652, PAFAH1B1, KRT19, TM4SF1, TMEM230, SETBP1, P2RX4, FERMT1, SNX5, HSD17B2, FBXW2, ABCC3, IGF1, TACC1, FILIP1L, PKP2, FCGBP, UTRN, OSMR, IL18, SOBP, COL4A6, VPS28, NLRP2,
HS3ST1, ETS1, SLC25A5, PLCE1, CENPE, HELLS, PPP1CC, TAF9B, HPGD, DGAT1, ZNF551, DPAGT1, CCT5, EEIG1, ELANE, SLC35E1, C1orf56, COL4A3, RHOBTB2, SLC26A2, FZD5, COL8A1, ST6GALNAC5, SOWAHC, MAGED1,
BTBD3, KPNA2, CAVIN1, CRISP3, CDCA4, GATM, PCGF3, LRIG1, NES, SLIT2, ASAP1, HNRNPA3, ENC1, MFAP4, GUCY2C, RHOBTB3, GTSE1, RET, U2AF1, ACAD8, PGC, SNX7, RBM6, OXA1L, TSEN2,
GSTA4, SPARCL1, CLC, CALD1, FTO, TENT5A, KIF11, HDAC6, SPIN1, CLU, P4HB, KANK2, SLC25A13, PRKX, MSLN, PHACTR4, GAS1, EDN3, ABCB6, CTSE, CP, FGFBP1, PRKD3, CDA, KRT8

Decreased expression (250):
SLC1A1, CXCL8, LSM5, NFKBIE, CDKN1A, VNN1, HSPA1A, CXCL2, CSRP2, EVI2A, AQP3, H2AC6, IFI27, ZIC1, CMAHP, CSGALNACT1, IRF7, CNPY3, ISG20, MSMB, CEMIP, S100A8, SRGN, BCL2A1, MME,
TDO2, GPNMB, MLF1, PPP1R15A, CXCL13, GNPTAB, AQP9, ALCAM, SAT1, PRAME, H1-2, IFI6, IFIT1, UBE2L6, MEF2C, GADD45A, SNAP25, HSPA2, MFAP3L, TPM2, NIBAN1, P4HA1, H2BC5, PXDC1, MT1G,
SPOCK1, FYB1, HDAC9, BCHE, KRT14, POU2AF1, C1orf54, VEGFA, RCAN1, IL1B, ARG1, HLA-DRA, PLA1A, TNFAIP3, H2BC12, STEAP1, IFIT5, FLOT1, KAT2B, HMGA1, ISG15, RGS4, RAB13, ITM2C, FXR1,
KLHL24, IL2RG, CSTA, KLK3, SNX10, CRYM, DDIT4, INPP4B, CCL5, RB1, NRIP3, TIMM22, CYTIP, ZMYM2, CD38, CYP1B1, ATP2B1, LPAR6, TAP1, TFPI2, RGS10, TWF1, ACP3, LXN, CTH,
CCL20, BASP1, ARPP19, LY96, BLNK, HSPB1, TBX2, YPEL5, PFKP, AHR, GREM1, DDIT3, SLC6A1, CHAC1, F12, TRIM13, SP100, BIRC3, NUDT4, GPR137B, COL11A1, RCBTB2, BAMBI, HERC5, DMTF1,
KLF2, SELL, HLA-DRB1, DUSP10, CIAO3, CD58, GBA3, SELE, TAPBP, FTH1, RGS2, ALDH8A1, FOSB, NELL1, PSMB9, JUNB, DIPK1A, BCL3, STC2, TBC1D9, CD69, CD74, JCHAIN, CXCL1, HCK,
ABCG2, ITGA4, TBXA2R, IRF1, GABARAPL1, BAG3, SIGIRR, LYRM4, SLC7A5, TM9SF3, CDC5L, GNG7, NFIL3, LILRA2, RAPGEF2, GNG11, WIF1, INHBA, CTSB, ZMIZ2, MVP, HMOX1, HOMER2, CTBP2, SLC22A1,
ATF3, CST7, REPIN1, BPHL, RPS27L, FMO4, GSTO1, CYP2C8, MT1F, RND1, DAXX, TFDP2, ERBIN, NEU1, KLK2, PARP8, BBX, CFHR4, APOL1, SLC2A5, RPP38, AIM2, COCH, BHMT, CFB,
GGH, EAF2, USP15, FGF13, GRN, TMEM140, ACP5, TENT5C, OSBPL9, SELENOW, GAD1, TIPARP, HOXB7, CXCL3, OARD1, ADM, MT1X, IFIH1, ARHGEF2, VGLL4, MICB, PBLD, SERPINI1, SLC34A1, BCAS1,
PLOD2, EHHADH, DYSF, ABHD4, FKBP11, PLCB1, UBFD1, JUP, CRIPT, THBS2, PSAP, TPD52L1, ZBTB18, DNAJB1, BID, IFI16, TMEM14B, GPR183, TNFSF4, PARP12, GLYAT, SECTM1, PHF1, TSC22D1, KRR1

Link: https://ncbi.nlm.nih.gov/gene/121260
